Ibrutinib Yap1 Reverses Brafi GSE145990 1
Homo sapiens, Enrichr library RNAseq Automatic GEO Signatures Human

Study: GSE145990
Set type: genes differentially expressed between conditions of a GEO RNA-seq study

Up-regulated or higher (250):
CPA4, GPER1, SYT12, ATF3, CCBE1, CGN, NRBP1, AEBP1, SH3BP5L, SLC20A2, RRAS2, RAB7B, EHD2, PMP22, TPM1, DYSF, PKP3, CACNG4, GASK1B, METRNL, TENM3, TENM2, NEK6, CAVIN1, PRR5,
EGR1, KRT5, SP3P, OR2T33, ARRDC4, ATP5MF-PTCD1, CRISPLD2, FERMT2, PRSS23, SLC9D1, CAMKK1, NFASC, STEAP3, IGDCC3, CPZ, NPPB, CERT1, CASQ1, NRP2, RYBP, ZNF608, CTD-2369P2.12, DSP, CCDC80, ENAH,
PTGFRN, CD24, KIRREL1, PRICKLE2, PIEZO1, FOXO3, ARID5B, ERC1, STAC, TBC1D23, DLG1, TMEM131L, FLNB, GLIPR1, SOCS1, DAB2, LRIG1, NEURL1, PDLIM1, ALCAM, CNN1, BMP1, PHLDB1, ATXN1, GPC1,
KIF3C, FSTL1, CYTH3, TLE4, WFS1, OR2T8, LOXL4, ARHGAP17, HSPB1, COL4A1, UNC13D, EGR3, FOXB1, CCL2, ANKHD1-EIF4EBP3, SEMA3C, RP1-152L7.5, PALLD, NME1-NME2, COL5A2, LOXL1, GYS1, FYN, ROS1, KCNH2,
DIO2, BMS1P22, MRTFA, INMT, TAGLN, CNN2, PXDC1, RFLNB, PTPRJ, STARD5, ARHGAP28, SNX33, MYL9, LRRC17, SEMA3E, UGCG, RTL6, SPTLC2, BLMH, TMPRSS5, ADAM12, BCR, LMCD1, ETS2, SYNC,
COL1A1, KIFC2, SCD5, PKDCC, FGFR2, ABHD4, FHL3, PRRT2, FHDC1, PEA15, MSC, FAM47E, OXTR, RASEF, NPY4R2, TGFB3, TNFRSF19, CXXC5, OLFML3, TRIM16, TXNRD1, LRRC8D, CSPG4, FSTL4, TH,
DAGLA, SLC7A5, MTSS2, SACS, AFAP1L2, IL6R, NFKBIA, SLC11A1, MRAS, DEPP1, DUXAP9, CREB3L1, NDST1, COL5A1, ANKRD1, CITED2, PSG4, TBKBP1, COL3A1, ITPKC, CXADRP2, TPST2, ZNF503, GPRC5B, LPCAT1,
CFL2, SLIT3, PTGER2, PSG5, AL589743.1, SHOC1, FADS3, DAAM1, NHSL3, NREP, ABLIM1, TRIM16L, MEX3B, RMND5A, TGFB1I1, RP5-1187M17.10, SNN, MAP3K14, PTCH1, CLIC4, MMP24, FGFRL1, TRIM29, MATN2, POSTN,
KRABD3, BAMBI, LACTB, HDAC9, JARID2, EDN2, TNFRSF9, ATP2B4, PRKCA, DNAJB2, GLI1, ANXA2, COL4A2, SCN9A, ABCA1, CCDC85C, LGI3, ALPP, DAGLB, OCLN, APOL4, QKI, ZMIZ1, PDE1C, RAB8B,
TLL1, ANKRD13A, DUSP16, DACT1, CAND2, DAPK1, MBNL2, ANKRD13B, WNT5A, ACKR3, GALNT7, PDGFA, PRICKLE1, TRPC4, HTT, LRRC15, RIPOR2, GDNF, PLXNA2, DMPK, DOP1B, ZNF395, KCTD12, ADAMTS14, GPR176

Down-regulated or lower (250):
ABCG2, ABLIM3, ABTB2, AC012512.1, AC026348.1, ACOX2, ACP7, ADGRG6, ADRB2, ADTRP, AFAP1L1, AKAP12, ALDH1A3, AMIGO2, ANPEP, ANTXR1, ANXA10, APLN, ASB1, ASPH, ATOX1, BAIAP2L1, BCAR3, BCL2L1, C10orf55,
C11orf68, C18orf54, CAMK2G, CAMK2N1, CARD19, CASP4, CD200, CD22, CDC14A, CDCP1, CEMIP2, CHST2, COL13A1, COL16A1, COL4A6, CORO2B, COX17, CYGB, CYP1A1, DAP, DCBLD2, DMBT1, DNER, DUSP4, DUSP6,
EHD1, EIF5A2, ELOVL1, EMP1, EPHX4, ETV1, ETV4, ETV5, FAM111B, FAM167A, FAM20C, FAM86DP, FAM9A, FBXL17, FHOD3, FOXF1, FXYD5, FZD1, GALE, GBP3, GFPT2, GINS4, GNG11, GOLT1B, GPANK1,
GPAT3, GPR3, GULP1, HHAT, HMGA1, HMGA2, HOXB2, HPCAL1, HTR7, ID1, IER2, IER3, IGF2BP3, IL11, IL24, IL4R, INSYN2B, IRF2BPL, ISG20, ITGA6, ITGB5, ITPKA, ITPRID2, KCNN4, KHDRBS3,
KIAA1755, KIF21B, KIFC3, KLF4, KLF6, KRT18, KRT7, KRT81, LAPTM5, LIF, LIFR, LRATD2, LRP8, LTBP2, MAFF, MAGEA2B, MAP3K5, MAP7, MBP, MCFD2, MEAK7, MLPH, MMP1, MOCOS, MPP4,
MT1X, MT2A, MYEOV, MYH15, MYH16, NEDD4L, NEMP2, NIBAN2, NKX3-1, NNMT, NOG, NPAS2, NT5E, NTM, NTSR1, OR2C3, OSMR, PABPC1L2A, PDE4D, PHC2, PHF10, PHLDA1, PHLDA2, PI4K2B, PID1,
PLAU, PLAUR, PLPP2, PMAIP1, PMEPA1, PODXL, PPP1R1C, PRKCE, PRND, PRNP, PRSS12, PRSS22, PSMC1P1, PTPN12, PTX3, RAET1E, RASA3, RASSF10, RHEBL1, RHOBTB2, RNF215, ROBO4, RP11-977G19.10, RPL13AP20, RRM2,
S100A16, SAT1, SBSN, SCG2, SCML1, SDC1, SEMA3A, SERINC2, SFRP1, SH2B3, SH3KBP1, SH3TC2, SHB, SLC14A1, SLC16A6, SLC20A1, SLC22A4, SLC26A2, SLC8A1, SLC9A7, SMIM29, SMOX, SNAP25, SOCS3, SOCS6,
SPHK1, SPIN4, SPRED1, SPRED3, SPRY2, SPRY4, SPTB, SRGN, SSH1, ST3GAL5, STAMBPL1, STC1, STMN3, STX1A, SVIP, SYNE3, TBX3, TFAP2C, TFPI2, TGFBR1, TGFBR2, TGM2, THSD4, TMEM158, TMEM200A,
TPBG, TRIM55, TRPV2, TSC22D1, TSPAN14, TSPAN4, TTC33, TXK, UBALD2, UBASH3B, UCN2, VCL, VDR, VEGFA, VGF, VIPR1, WDFY2, WNK4, WNT7B, WWTR1, XDH, XXBAC-BPG246D15.9, ZNF185, ZNF598, ZNF792
